Organism: Homo sapiens
Source: Harmonizome dataset CMAP Signatures of Differentially Expressed Genes for Small Molecules
Set type: small molecule perturbation
Association: gene-small molecule associations by differential expression of gene following small molecule perturbation
Measurement: gene expression by microarray

Increased expression (98):
ACSM3, ADM, AHSP, AMPD3, ANGEL2, APBA1, APOM, ARAP1, ARHGAP25, ARHGEF28, B3GNT3, BGN, BUB1, CALB1, CCDC186, CD36, CD47, CD58, CDC14A, CDK18, CITED2, COPA, CRABP1, DCAF11, DGKQ,
DMXL2, EIF4EBP2, EVA1B, EZR, FAM66D, FHL1, FLOT1, FMOD, FNTB, GBP2, GLRX3, GNAQ, GNG7, GOLGA8A, H2BC13, HLA-DRB6, HOXA9, HSF4, IGFBP6, KCNAB2, KLF12, KLF2, KLF6, LIMK2, LPIN1,
LPL, LY6G6C, MAPK10, MBD2, MED25, MED28, MIER2, NEMP1, NFIB, NME5, NTRK2, ONECUT2, OSGEPL1, OTULINL, PCDHA6, PGR, PI4K2A, PLK4, POU3F2, PTCRA, PVR, RASA3, RASSF2, RBMS2, S100A7,
S100A8, SAP30, SFRP4, SIRT5, SLC1A2, SLC23A2, SLC3A1, SLC66A1, SLC67A1-AS, SLC9A8, TBC1D2B, TMEFF1, TNFRSF25, UCN, VDAC3, XRCC4, YTHDC2, ZBTB17, ZNF24, ZNF304, ZNF473, ZNF639, ZNF76

Decreased expression (99):
OVGP1, ARHGAP4, H2AC14, ZNF516, MGC12488, HIRA, PDE6C, GATA4, OR2F1, SPINK5, FLCN, PKD1L1-AS1, IFT81, DOCK5, CRYGC, MBL1P, TPK1, KLC2, PLAT, RCN1, RNF39, TEP1, CNKSR1, PRR14L, C1QTNF3,
TLN1, FRK, SOX3, EFNA3, MUC3B, ZNF669, USB1, GADD45G, LINC03124, PRPH, SPRYD7, PTPRE, LRRC8E, CEMIP2, MTA2, H2BC11, DAPP1, NALF1, ITGA5, PRKACG, KDM8, TUT1, NAG18, LSM14B, CENPO,
FLJ22184, KRT31, HAMP, LHX6, DDX54, PTPRCAP, VPS33A, MAPKBP1, SIK1, KLF13, CAPG, RTL10, SREK1IP1, KCNN4, CNR2, ARHGEF17, LYRM9, ZBTB22, SAMD9, HSPA1L, PRSS53, EGFL7, GRTP1, GNB1L, KREMEN2,
CEL, PAIP2B, GPC3, OR7E47P, PDE6B, CD79A, OSMR, PER3, EGR3, VLDLR, EYA3, H2BC17, ACSF2, ZNF675, HNRNPA3P1, QPCTL, RIGI, HDAC5, H3C2, RAB3D, NACA2, TMEM212, FSTL3, RNF2

Set: salbutamol-4700
